Organism: Homo sapiens
Source: BioGRID ORCS
Library: Bassik Human CRISPR Knockout Library (CRISPRn, knockout, Cas9)
Format: Pool, positive and negative selection
Genes scored: 20629
Analysis: CasTLE
Hit criterion: Score.1 (CasTLE Score) > 17.0
Study: Kramer NJ (2018), PMID 29507424

Hits (214):
KCNK5, SLC38A5, CREBBP, KDM6A, NPEPPS, ATP1B3, PCGF1, KMT2D, ATP1A1, MGAT1, ENSG00000264187, ENSG00000269279, TMX2-CTNND1, CBFB, TMEM161B, BRD2, PSMA1, WDR20, NDRG3, FLCN, TSC2, ENSG00000174093, RHOA, RUNX1, KCTD10,
GALE, BHLHE40, AK2, EZH2, RIC8A, TMX2, EMC2, BRD1, RAB7A, TFPT, NANS, SPEN, WDR48, GOLGA7, ENSG00000256206, DIAPH1, PSMD3, EMC6, TSC1, SLC4A7, MMD, VPS11, GNA13, IL33R, SIN3A,
IPO11, VPS39, PSMD11, ANP32B, PGGT1B, NCOA6, EMC3, ARRDC3, USP12, SLC12A7, PSMD7, PSMC2, PSENEN, EMC4, VPS18, VPS16, ARIH2, CUL5, FASN, ASXL1, CNOT2, FNIP1, WDR91, WDR81, TSN,
ANKRD52, ZNF281, PCYT2, SLC35A2, ARL15, GNE, PSMA3, PSMB7, ZNF148, PSMB6, VPS33A, PSMD12, MSMO1, NUDT4, MS4A4A, PSMC5, MYO9B, XPNPEP1, ENSG00000188223, CHD8, ALG12, NEMP2, ZFR, CHD7, ZNF217,
RMDN2, ZEB2, EPG5, ANKRD11, PITPNB, VPS41, SELENOI, ABCC6, EMC7, SPRED1, EMC1, RNF7, SLC10A3, SELENOK, ADIPOR1, RRAGA, CCZ1, PPIP5K2, AL136172.1, LDAF1, EPN1, LRRC32, WDR83OS, PTRH2, UBP1,
DNTTIP1, NUTM2G, SEC14L1, RBX1, IGF2BP1, MSI2, ATP13A2, DNMT1, XPO6, NUDT3, GPS2, CWC27, PSMC4, PQBP1, NONO, PIP4K2A, SMIM11, CANX, ALG3, HDAC8, PSIP1, HNRNPDL, CD300A, PSMD8, NPRL2,
LRSAM1, LIN28B, CNOT4, NKG7, UCHL5, SNX14, ATP2C1, PDS5B, PIANP, SLC35F2, MAGEA6, SETD1B, GPR162, PSMA5, CLDN15, PBX2, MBOAT7, PCDHB17P, HNRNPF, MYLIP, PSMB1, TSPAN3, MEX3B, INO80D, TRDN,
PSMB2, SMIM20, ST3GAL2, DHX29, ANP32A, MGAT2, MITF, ARF1, TNFRSF4, H2AZ1, SLC2A12, ARHGEF12, ENSG00000196533, ACTL6A, OR2AG2, PAQR6, AHCYL2, CSNK2A1, TRDJ4, TMEM158, MUC12, SLC37A1, UQCC4, PSMA6, ENSG00000138041,
KMT2A, ZBTB35, ZFAND6, TRIQK, PLAGL2, BMI1, PSMB5, ENSG00000181464, ZMYND12, CNMD, XKR8, COL22A1, PCDHB2, CD276

Screen: Response to dipeptide-repeat proteins in K-562, proline–arginine (PR) dipeptide-repeat (DPR) protein 8.0 µM
KO of hit genes has either a protective (positive effect score) or sensitizing (negative effect score) effect on cells in the presence of proline-arginine (PR) dipeptide repeats derived from C9ORF72 expansion
Cells: K-562 (Chronic Myeloid Leukemia Cell Line)
Setup: Toxin Exposure, 3 Weeks, proline–arginine (PR) dipeptide-repeat (DPR) protein 8.0 µM
Phenotype: cell proliferation
